Organism: Mus musculus
Source: Enrichr library RNAseq Automatic GEO Signatures Mouse
Set type: genes differentially expressed between conditions of a GEO RNA-seq study

Up-regulated or higher (250):
5031439G07Rik, AC152063.15, Ache, Actl6b, Actn2, Adamtsl1, Adgra3, Adgrb1, Aifm3, Akap8l, Alpk1, Alpk3, Ankrd11, Ankrd12, Arrb2, Atp6v0b, AW822252, Banp, Bcan, Bcl11b, Bin1, Brd9, Ca11, Capza1-ps1, Ccdc97,
Ccl27a, Celf5, Cep152, Chrd, Clasrp, Clcn2, Clip4, Coro6, Cpne6, Cpne7, Crim1, Crocc, Csad, Csf2ra, Csn1s2b, Csn3, D16Ertd472e, Dbf4, Dbn1, Ddx21, Derl3, Dgka, Disp2, Dmc1, Gpt,
Dtx3, Dync1i2, E2f6, E4f1, Eef2kmt, Elovl1, Elovl4, Evi5l, Exosc1, Fam114a2, Fam193b, Fbn2, Fhod1, Flii, Galnt7, Gas2l1, Gcdh, Gemin7, Ggt5, Gk, GM10042, Gm10645, GM10702, Gm10709, Gm11225,
Gm12689, Gm13459, Gm15515, Gm16420, Gm17081, GM17542, Gm336, Gm45234, Gm7785, Gm9006, Gm9531, Gm9806, Gnptg, Gpatch8, Gpr108, Gpr165, Gramd1a, Gsg1, Gvin4, H2-T22, Haghl, Hars2, Haus7, Hcn1, Hcrtr2,
Hpn, Isoc1, Isyna1, Itga11, Josd2, Kat2a, Kcnt1, Kdm6b, Kif17, Kifc2, Lamr1-ps1, Tgs1, Lmtk3, Lpcat2b, Lrp8, Lrrc45, Lypla2, Mafb, Map1s, Map4k2, Mapk11, Mapre3, Matk, Mcts1, Mettl1,
Mllt6, Mpc1, Mrps5, Mul1, Niban3, Nmb, Noc2l, Nos3, Npr2, Nrbp2, Nrip3, Nudt16l1, Obscn, Odad3, Osmr, Pabpn1, Parp2, Pcdhga7, Pde11a, Pde2a, Pdlim7, Pdzd7, Pecr, Pkp1, Plrg1,
Polr2a, Pomt2, Ppp1r3e, Ppp6r1, Prkcsh, Prmt1, Prnp, Ptchd1, Ptp4a3, Ptpn23, Pxdn, Pygm, Rab3c, Rab43, Rab5a, Rac3, Racgap1, Rap1gap, Rbpjl, Rgs11, Ring1, Rnf112, Rnf7, Rogdi, Rpl36a,
Rps7-ps3, Rreb1, Rsl24d1, Rundc3a, Rwdd3, Safb2, Sass6, Septin3, Serinc2, Sfxn3, Sh2d5, Shank1, Shfl, Shkbp1, Simc1, Sirt7, Slc12a4, Slc15a2, Slc16a11, Slc25a19, Slc2a12, Slc2a4rg-ps, Slc39a2, Slc4a11, Slc4a7,
Slit1, Smox, Snap23, Snhg11, Snrnp70, Sowaha, Spen, Spred3, Spry4, Sptbn4, Srrm2, Ssbp4, St6galnac5, Tbc1d10b, Tbc1d2, TCTE3, Tgfbr3l, Thg1l, Thpo, Tia1, Tincr, Tlcd3b, Tle2, Tmem191, Tnfrsf18,
Tnfrsf21, Tnfrsf25, Tob2, Tox2, Tpcn2, Trbc2, Trip6, Tspan17, Tuba8, Tulp1, Txlng, Ube2d2b, Ugt8a, Uros, Vsig10l, Wee1, Ybey, Ybx2, Zc3h13, Zfp120, Zfp125, Zfp219, Zfp760, Zfpm2, Zkscan7

Down-regulated or lower (249):
1110002E22Rik, 2210408I21Rik, 9030624G23Rik, Abcb1b, Abhd17c, Actr5, Acvr2b, Adamtsl2, Ago1, AI606181, AK010878, Amer2, Angel1, Ap5b1, Apobec1, Arfgef3, Arhgef17, Arl2bp, Arl5c, Asph, Astn1, Atp1a1, Atp8b1, AU040320, Bmpr1b,
Brinp1, Bscl2, Ca10, Cacna1i, Cacnb3, Cadm3, Camk4, Capn12, Capza1, Ccdc15, Ccdc17, Ccdc85b, CCL21C, Cd40, Cd8a, Cdc27, Cdc42bpg, Cdcp1, Cdh12, Cdkl5, Cdkn1b, Cep85l, Cfap68, Chrna2, Cnksr2,
Copg2, Cpeb4, Cstf2t, Cyfip2, Dcx, Dnajc13, Dock3, Dock7, Eif2ak1, Eif2b1, Erf, Exoc2, Exph5, Fam120c, Fam135a, Fbxo21, Fbxo25, Fdft1, Fggy, Fmn1, Fras1, Frmpd4, Fsbp, Fstl3, Gabra3,
Gcfc2, Gclm, Gcnt2, Gdf1, Gemin2, Gm10288, Gm11841, Gm14853, Gm15824, Gm17971, Gm18190, Gm19427, Gm2810, Gm4202, GM42641, Gm44126, Gm6525, Gm9353, Gm9964, Gmfb, Golga5, Greb1l, Grm3, Gucy1a1, Herc6,
Hhipl1, Hmgb1, Hnrnpf, Ilk, Inpp5d, Insig1, Ipo9, Irak4, Jrk, Kcnh4, Kcnh5, Kcnh7, Kcnj4, Kcnk9, Kctd16, Kif16b, Klf10, Lamc2, Lcorl, Lepr, Letm1, Lhx2, Lhx4, Lpp, Lrrc4c,
M6pr, Marchf5, Mau2, Mfhas1, Mpeg1, Mtmr9, Mturn, Mxd1, Mycn, Myh10, Myo1b, Myo5c, Nabp2, Nkd1, Nphp3, Nphs1, Nptxr, Npy2r, Ntn4, Nyap2, Pak5, Pamr1, Pde7b, Pdzrn3, Pet117,
Phf7, Phldb2, Pierce2, Pisd-ps1, Pla2g4e, Plpp7, Polr2d, Ppfibp1, Ppif, Ppp1r11, Prag1, Prdm4, Prdx1, Prelid3b, Prkrip1, Prmt7, Prox1, Prr22, Ptpn4, Ptprt, Rad51ap2, Rad52, Ramp3, Rasa2, Rasgef1b,
Rasgrf2, Rasgrp3, Rasl10b, Rcor3, Rgmb, Rnf144a, Rnf8, Rprm, Rps12-ps19, Rps19-ps6, Rps3a3, Rtf1, Rtn3, Ruvbl2, Scand1, Scrn1, Sdr39u1, Selenof, Sestd1, Setd5, Sfxn5, Shroom4, Slc17a7, Slc27a1, Slc44a5,
Slitrk1, Slx9, Smn1, Smpd1, Snx1, Sp4, Spink8, Sptan1, Srp54a, Srpra, Sstr1, St3gal4, Stk24, Stradb, Sytl2, Taf7l2, Tceal8, Tfcp2, Tgds, Thbs2, Thra, Timp2, Tlk1, Tmed2b, Tmem170b,
Tmem179, Tmtc1, Trappc10, Trmt13, Trpm4, Tspan14, Txk, Uba3, Ube2s, Ugcg, Unc5c, Unc5d, Vav2, Vmn2r85, Vwa3a, Wdr43, Wdr6, Wnt2b, Xpo5, Zfp783, Zfp809, Zfp968, Zgrf1, Zswim3

Gene set: Entrainment Binds Higher Order GSE115244 4
Study: GSE115244
